T-All Vav-Tta Tre-Gfp-Shikaros All101 GSE54447 1
Mus musculus, Enrichr library RNAseq Automatic GEO Signatures Mouse

Study: GSE54447
Set type: genes differentially expressed between conditions of a GEO RNA-seq study

Up-regulated or higher (249):
Abhd8, Acp5, Acsf2, Actb, Adamts10, Aff4, Agap2, Akna, Amfr, Ankrd44, Ano10, Arhgap25, Arhgap4, Arhgap45, Arhgdib, Arhgef1, Arhgef18, Arid5a, Arid5b, Arpc5, Atp2a3, BC004004, Bin2, Birc3, Camk4,
Card11, Cast, Ccndbp1, Cd27, Cd37, Cd5, Cd52, Cd6, Cd8a, Cd8b1, Cdc42se1, Cdh24, Cdkn2d, Cdyl2, Celf2, Cerk, Chmp1b, Chst10, Cic, Cmip, Cmtm6, Cnr2, Cog6, Coro1a, Cpm,
Csrp1, Ctnnbip1, Cyb561d1, Dennd1c, Dennd3, Dgka, Dgkd, Dnah8, Dnajb5, Dock8, Dpy19l3, Dusp2, Dusp5, Edaradd, Edem1, Egr1, Ehd3, Elf1, Elk4, Ephb6, Ephx1, Esyt1, Evi2b, Evl, Extl3,
Fermt3, Fgd3, Flna, Fmnl1, Foxo1, Gadd45a, Gatad2b, Gba1, Gem, Gimap1, Gm2a, Gmfg, Gnai2, Gnl3l, Gpr146, Gpsm3, Gramd1a, Gramd2b, Grap, Grap2, Grk6, Gsn, Gtpbp2, Gxylt1, H2-T23,
Helz2, Hp1bp3, Ifngr1, Igsf23, Ikzf1, Il12rb1, Il21r, Inpp5d, Irak4, Itgal, Itgam, Itgb2, Itgb7, Itm2b, Itpkb, Jak2, Jakmip1, Kcnf1, Kcnmb4, Lamp1, Laptm5, Lat, Lbh, Lcp2, Leprotl1,
Limd2, Lrp10, Lrrfip1, Ly9, Lysmd3, Map4, Map4k2, Marchf7, Mcoln3, Mical1, Mkrn1, Mllt6, Mob3a, Mppe1, Mrtfa, mt-Co2, mt-Cytb, Mtmr12, Nbeal2, Nckap1l, Nedd9, Nemp2, Nipal3, Nlrc3, Nr4a1,
Nsd3, Orai2, Otulinl, P2rx7, P2ry10, Pced1b, Pcsk7, Pdlim2, Phf1, Phf11b, Pik3r1, Pkp3, Plcxd2, Pld3, Plekhg2, Plgrkt, Ppp1r16b, Ppp1r2, Prf1, Prickle1, Prkcq, Prr13, Cap1, Pstpip1, Ptk2b,
Ptpn12, Ptprcap, Pvr, Pycard, Rab19, Rab37, Rac2, Rara, Rasal3, Rbl2, Rec8, Rgs10, Rhof, Rinl, Rnaset2b, Rnf14, Rnf215, Scart2, Sla, Septin1, Sesn3, Sh2d2a, Shisa5, Shkbp1, Sike1,
Sirt7, Skap1, Slc26a2, Slc36a1, Slfn10, Snn, Sp100, Srp14, St3gal2, Stk11ip, Stk4, Stxbp3, Tapbp, Tcf7, Tgfb1, Tgfbr2, Tle5, Tmbim6, Tmc6, Tmem120b, Tmem50a, Tmsb10, Tnfaip8l2, Tnfrsf26, Tor1aip1,
Tor2a, Tox2, Trac, Trbv5, Trpv6, Tspo, Tspoap1, Tuba1a, Txk, Txnip, Ube2h, Ublcp1, Ubr5, Ubtd1, Usp25, Utrn, Wbp1, Wdr1, Wipf1, Xylt2, Zbp1, Zfand3, Zfand6, Zfp821

Down-regulated or lower (250):
Gart, Nf1, Bop1, Dzip3, Bmp7, Josd1, Itgb1, Tbrg1, Nectin1, Npr1, Abhd14a, Pus7, Naa25, Naf1, Rab44, Tns3, Dkc1, Myo5b, Bmp1, Zc3h7b, Tfap4, Il9r, C1qtnf6, Heatr3, Tbc1d4,
Bsn, Prkar2b, Mettl13, Prss57, Slc19a1, Timm9, Pdxk, Pdgfrb, Arhgap21, Irs1, Plekha7, Olfml3, Nr1d2, Xylt1, Ccdc120, Larp1, Prmt3, Heatr1, Akap1, Eif4b, Nadk2, Alox5ap, Hivep3, Pprc1, Qsox2,
Lratd2, Slfn9, Xpo5, Epb41l5, Nop10, Hes1, Mindy4, Bag2, Qtrt2, Rnpep, Rgl1, Sod2, Srp68, Hmgn5, Tsr2, Tmem176a, Noa1, Jazf1, Tarbp1, Pnkd, Idh2, Utp20, Trip10, Pus1, Nop16,
Spef1, Knop1, Cdv3, Efemp2, Apex1, Xpot, Ncbp2, Vcl, Evi5, Pip4p2, Twnk, Ccdc18, Psrc1, Lrpprc, Cdk6, Paics, Nob1, Mpzl2, Dis3, Sapcd1, Arhgap23, Vash1, Dusp9, Hmga1, Polr1g,
Polr3e, Ddb1, Ptp4a3, Igfbpl1, Slc38a3, Bst2, Megf8, Ifrd2, Elp1, Fgd1, Zcchc24, Rrp1b, Rsu1, Mtf2, Dntt, Strip2, Bivm, Dhx33, Pwp2, Nol8, Tspan2, Fth1, Bid, Tnfrsf8, C1qtnf1,
Eif4ebp1, Atad3a, Prkci, Pkn3, Rpp14, Mybbp1a, Dock1, Maged1, Myzap, Pgbd1, Tmed5, BC034090, Bcl7c, Rpl7l1, Rrp15, Cluh, Klhl23, Rangrf, Maoa, Slc25a15, Rps6kl1, Ctnnd1, Nhp2, Gid4, Runx1,
Slc45a3, Zfp568, Rrp12, Urb1, Tmem176b, Nop2, Msh2, Frmd4a, Skic3, Matn2, Parp1, Wdr18, Rab34, Spr, Usp10, Hirip3, Nat10, Ccdc149, Uaca, Spout1, Polr1a, Vgll1, Cdca7, Lig3, Tmem132a,
Ipo7, Pcgf6, Fem1b, Igf1r, Kctd17, Aldh1b1, Eid1, Anks1, Spats2, Nt5dc2, Ddx1, Zfp239, Tenm1, Nsun2, Polr1b, Utp4, Cdc42ep4, Gpatch4, Klf3, Angptl4, Elfn2, Urb2, Podnl1, Lmnb2, Ahctf1,
Poglut2, Smo, Wdr12, Hmga1b, Dennd4a, Zfp503, Emp1, Gphn, Polr1c, S1pr2, Wscd1, Mgat4b, Rcl1, Ftsj3, Ttll4, Rbm17, Gas2l1, Slc23a4, Nckap1, Arhgap5, Gkap1, GM21967, Prtg, Dpy19l1, Sfmbt2,
Qser1, Nrp1, Cpne3, Taf4b, Tsr1, Mdfi, Acvr1, Eprs1, Mrps25, Prkar2a, Rcc1l, Tnfsf11, Abcb6, Focad, Hdlbp, Eif3g, Wls, Impdh2, Wdr43, Metap2, Sell, Kifap3, Pop1, Naxd, Myh10
